Organism: Homo sapiens
Source: Harmonizome dataset LINCS L1000 CMAP CRISPR Knockout Consensus Signatures
Set type: gene perturbation
Association: gene-gene associations by differential expression of gene A following perturbation of gene B
Measurement: gene expression by L1000 assay

Increased expression (250):
S100A9, S100A8, SFN, ADO, S100A7, CA2, PI3, RPA3, KRT5, SPRR1B, CSTA, DNAJA3, S100A2, FGFR3, KRT6A, DCK, TXNDC9, RPS4Y1, DEFB1, PRDX2, KLRB1, POLE2, DLEU1, ZNF395, AQP3,
TMSB15A, CHN1, SKP1, KRT17, KRT1, HOPX, NUSAP1, RCN2, C1orf54, HBB, TSPAN6, ITGAE, GGH, HINT1, CCNA2, MSMO1, LAGE3, COX7B, FAM162A, LMO2, SPINK5, ADI1, NHS, KRT10, DAXX,
IMPA2, SPRR1A, VBP1, ITGB3BP, LSM5, DCXR, TACSTD2, RPRD1A, HAT1, IMPDH2, NMU, XCL1, MAD2L1, RPS5, KRT6B, CDC42, EGLN3, TMEM45A, PLPBP, LY6D, GEMIN2, LSM2, GJA1, RNASEH2A, RSL1D1,
BIRC5, COPS4, NRGN, OIP5, CETN2, SELL, CXCL14, EAPP, ASF1A, CDCA4, AK4, SKIC8, EIF3I, NDUFB5, PBK, ESD, DLGAP5, NSL1, RBM3, VCAM1, SAP30, CSPG5, TYRP1, HMMR, PRIM1,
RNASE1, GRB7, DEFA4, ABHD10, NXT2, MAT2B, EVI2A, NELL2, SLC6A8, GPR65, RNF5, B3GNT1, CLC, KIF20A, HADHA, AMZ2, COMMD10, SRGN, CALML3, FXYD3, ECI2, ACAT2, BANK1, NTS, GLO1,
TPGS2, C1QBP, MOCS2, HSPA13, SUB1, ERI2, SLC25A15, HILPDA, JPT1, HPF1, PLK1, TTC33, SAR1B, PLGRKT, RLIG1, COMMD8, DAZAP2, RPL39L, ERGIC3, CRIP2, LMNB1, POLR2G, SERPINI1, NIPSNAP1, HIGD1A,
EMP2, MRPS16, SPC25, METTL18, REEP5, CD99, EIF1AY, FBXO5, PFDN5, CLCA2, KRT14, MRPS18B, IL18RAP, PCSK6, TMEM126B, PCLAF, CPOX, C1orf115, ZNHIT3, EGR2, SDHAF3, SERPINB5, SPRR2B, UXT, ZCCHC10,
DCTN3, PTPRZ1, ASH2L, CDKN3, DYNLT1, WNT5A, ZBED8, NPRL2, SNX10, NDUFB6, OXSM, HOXB7, FGFR2, APEX1, FASTKD3, PSMD10, UQCRC2, FKBP1B, PLBD1, SNRNP25, EFCAB11, RHOA, ARL3, ATRAID, MRPL39,
CDCA3, CNOT8, MED28, ADRA2A, CETN3, JCHAIN, TIMM8B, GIN1, KRT13, CLDND1, ANKRD46, THAP1, HIKESHI, PAICS, S1PR1, LSM6, CDKN1B, ADK, APOO, MRPL48, HAX1, CMC2, CBR3, CKS1B, TTC1,
ATG5, MDFIC, ALDH5A1, GM2A, VRK1, THYN1, LY6H, ADAT1, MPHOSPH6, GCA, RACGAP1, CRYZ, MRPS7, NDUFS4, PRF1, RAB33A, F2R, RAD54B, LTF, PIMREG, IFT52, LSM1, HNMT, SERPINB4, NUP37

Decreased expression (249):
MAP7, HSPB1, HSPA1A, MX1, CCN2, IFI27, PEG10, CRYAB, THBS4, HSPB8, NRCAM, LYN, DYNLL1, AEBP1, FOSB, EGR1, SFRP1, ALDH1A1, BMP2, CHGB, FNDC3B, SFRP4, NAV2, DNAJB2, SLC38A1,
TENT5A, TIPARP, TFF1, IFI6, PARP12, ATF3, ISG15, SQSTM1, COL16A1, OSR2, KRT7, IRS2, DUSP1, SORBS2, RND3, MGLL, RFTN1, PPP1R15A, POLR2D, HSPA6, INPP4B, CTSZ, CADM1, ASS1, RRAGD,
SIK1, HERC6, BTF3P11, KANK1, ZFAND5, NEAT1, TACC2, IFI44L, SPOCK1, DUSP5, NID2, GPNMB, XIC, MICAL1, RBPMS, IFRD1, COL9A2, GPX3, STC1, GADD45A, EPS8L2, USP47, PELI1, BAZ2B, LAMB1,
KLF6, SYNE1, TPCN1, IGFBP6, PXDC1, APOD, MGP, LIPG, TFPI2, PDZRN3, MCM2, STAT1, EPB41L3, JUNB, GNG11, CHAC1, ENTREP1, REV3L, MYO6, PGGHG, IRS1, SRPX, TXNRD1, CUX1, TBX3,
EPCAM, AZGP1, SWAP70, ARID4B, MLLT3, RHOBTB3, VNN1, FBN2, FHL2, STK26, TSPYL5, ZBTB20, ANGPTL4, CDKN1A, MID1, ISG20, TRANK1, DST, PPFIA1, IFIT1, MAP3K5, MIR22HG, AGR2, DYNC1LI2, TAOK3,
CXCL2, TSC22D2, MX2, UBR4, INSR, C3orf52, DEPTOR, CILP, MXRA5, IER5, JMJD1C, TTC17, VLDLR, AMIGO2, MLXIP, HSPH1, PNISR, POSTN, LGALS3BP, COL15A1, RELB, CYBA, LPIN1, ACSL1, TULP4,
CES1, KMT5B, S100A11, NR4A1, KLHL24, BAZ2A, INHBA, CCN3, EIF6, DUSP10, SVIL, CD55, TGM2, DUSP6, AKAP12, IFI44, SERPINA5, ZCCHC8, AXL, CTSD, MTCL1, RSRC2, AK1, MYOF, ZDHHC11,
PHIP, PLXND1, PFKFB3, MLPH, MYO1E, SPRY2, EFNB2, RRBP1, MYC, NECTIN2, ENPP1, PRSS23, SLC35D1, GOLGA8H, FHL1, OAS3, TRIM22, AOPEP, FRY, PHACTR2, HTATIP2, ARHGAP29, TPD52L1, NINL, LXN,
INPPL1, PSME4, TGFA, SLC43A3, KDM6B, CTSL, COMP, CTSA, NMNAT2, ADRB2, SNRNP70, AMOTL2, TGFBI, SAFB2, NOTCH2NLA, ACADVL, AFF1, ANGPT1, ECM1, TRIP12, NR4A2, BTG1, NFATC3, SNAP25, JUN,
CACNA1A, WEE1, IGF2R, TCIM, ATP1B1, DDX3X, DHRS2, NOTCH2, G0S2, ABL1, CAPN6, DRAP1, AKR1C2, FILIP1L, PERP, TG, UPF3A, SCGN, HSPG2, DCLK1, IGSF1, FLII, PLCB4, ALDH2

Set: APOBEC3G
apolipoprotein B mRNA editing enzyme, catalytic polypeptide-like 3G. This gene is a member of the cytidine deaminase gene family. It is one of seven related genes or pseudogenes found in a cluster, thought to result from gene duplication, on chromosome 22. Members of the cluster encode proteins that are structurally and functionally related to the C to U RNA-editing cytidine deaminase APOBEC1. It is thought that the proteins may be RNA editing enzymes and have roles in growth or cell cycle control. The protein encoded by this gene has been found to be a specific inhibitor of human immunodeficiency virus-1 (HIV-1) infectivity. [provided by RefSeq, Jul 2008] (NCBI Entrez Gene Database, 60489)
Link: https://ncbi.nlm.nih.gov/gene/60489
